Organism: Mus musculus (genes given as human orthologs)
Source: Harmonizome dataset GEO Signatures of Differentially Expressed Genes for Gene Perturbations
Set type: gene perturbation
Association: gene-gene associations by differential expression of gene A following perturbation of gene B
Measurement: gene expression by microarray

Increased expression (258):
SUN3 CCDC122 ZBTB33 ITGAV UCN3 FILIP1L RDH5 SLC13A1 PROM1 PFN2 NR2F1 ADGRL4 KRT19 EFHC1 PRDX6 GBP3 ST6GALNAC3 AGMAT IFIT2 HOXD8 LAMA1 GRIN3A DDIT4 RCBTB1 GPRIN2
CCDC13 CCL2 STRAP CDC25B IER3 EDA2R SERPINE1 ALDH1A2 AKIRIN2 DKK4 WT1 RYR1 GALNT15 ZNF790 FCRLA UNC119B MAB21L1 RTP4 ARF3 DLGAP1 PARP9 DPYSL3 KCNE3 H3C1 KDM5A
ADCY3 NCS1 CCL13 UPK3A KRTAP3-1 OIT3 GAS1 ZMIZ2 NOVA1 TGFBI RAB6B NMI CLMP PRRX2 OPN3 TFPI TENT2 HDHD2 APLN MDH2 JUN EGR1 NTS IFIH1 COL4A6
NEXN RAB3IP CHAC1 EGLN3 SPATA33 MACROD1 SLC22A3 B4GALT4 TPBG PARP12 PDGFC EDNRB PTP4A1 NR0B1 APBA1 LGALS9B FOXA2 FBXO2 HOXC10 MSH4 IRGM OSBPL5 GPR87 CD200 IL2RA
MARCHF8 RNF152 PRKCI FGF13 HNMT HECTD4 SERPINE2 SHISA3 METAP1D IFI44 C2CD2 KDM5C REG1B IYD SOBP NDRG1 CYSLTR1 CHST15 TCEAL7 SLC26A6 GBP7 CCL3L3 CIMIP4 TAC1 IFIT3
CACNG7 PPIB DHX16 SEMA3C MCM9 IFNB1 UCHL1 SPESP1 GBP2 TSPOAP1 LOC101928761 TOR1AIP2 ATP6V1C2 LTF DNPEP IFITM3 P4HA1 CHST9 ANKRD10 TICAM1 ACTL9 SPTSSB TMEM198 FAM47E CXCL10
DOP1A IGFBP2 TAGLN GIMAP8 GYS2 MPPED1 ANKRD1 CHRNA4 STK35 ZGLP1 FCER1G TMPRSS5 VTN GALNT12 PANK3 DNAJB14 NIPAL2 KLKB1 KPTN CSRP1 DKC1 CD109 ZSCAN20 NOCT CCNG1
SLC30A2 ABCF3 SLC38A1 MYH4 NAP1L2 ALG2 KCNJ8 MPO COX6B2 BMPER TRIM3 ADM USP18 SLCO4C1 CDKN1A NVL LYZ AGBL4 THAP1 RETSAT GBP4 IFNG KIF24 CRABP1 MED30
CCN2 F13A1 P2RY14 OAS1 RPL6 CCN1 NUMB DDX4 CD226 TVP23A SLC46A2 LDOC1 OCEL1 ZFP36 MGST3 SUSD2 CFAP299 DMWD UFC1 FHL1 NEFL RCN2 WDR12 P2RX6 ADGRF5
RAPGEF1 TRMT10B AMOTL2 SLCO4A1 RSAD2 ISG20 THAP4 GSTK1 GBP6 ANGPTL2 DHRS3 ADGRA2 FOXA1 PRND IFIT1B CACNB4 GNRHR PHLDA3 DRD3 TMEM179 MET KRTDAP SNED1 FBXO15 ZSWIM7
CAD RPN2 ACOX2 FBXO36 UNC45B IRX3 XPOT POF1B

Decreased expression (210):
B3GNT3, TMPRSS6, LIPM, ADGRG6, DPP7, DONSON, WIPF1, RPL18, BRAT1, NAALADL1, ARHGAP30, BCO2, PPP1R37, PTH2R, TPP1, ADH1C, MTPN, GTF2I, ALDH8A1, RAB44, ADORA2B, HSD17B8, ATP1A3, LSM7, PAX1,
TSPAN8, DNTT, TMEM252, TTC23L, CDH13, SERPINB1, AURKC, CNTN5, EDRF1, CATSPERD, M6PR, WDR54, OXNAD1, RASGRF2, RAD1, TNFRSF11A, CTXN1, LRRC71, TRIM31, FAM167A, DHX36, ERI1, SMPDL3B, OGN, SEPTIN11,
KCTD6, SNX3, LEPROTL1, UGT2A3, UAP1L1, SPG11, TRMT10A, IRF4, DNMBP, SAA1, MYLK3, GABRP, KLC3, LRRC19, MYH14, DNM1L, RAB3IL1, MPZL2, ADGRG5, SLC24A3, RAPGEF6, NAA16, FTL, CYP11B1, PTPRR,
AKR1B1, CLPS, HPGDS, KRTAP13-2, DDX56, RALGAPA2, IGSF5, KRT36, SAA2-SAA4, IK, GRAMD1A, SST, HDC, TMED6, ZNF592, LLGL2, TSPAN1, PCDH17, DUSP4, HHIPL1, KIF11, STAP2, LIMD1, OLR1, CLIP3,
NME2, EPS8L3, UXS1, PEX1, SHISA7, PANX3, TM9SF1, FBP2, ATP5F1B, PRDM14, RBM41, CAMK1G, NAIP, PLEKHD1, HAL, FCGR2A, USF3, HHIP, ESPN, GCM1, UPB1, ANG, BST1, ABCB1, XDH,
SGK1, SLAMF1, RPS3, RORB, EAPP, CSTF2, SLC35G1, SRGAP1, NPC1L1, TJP3, COL9A3, GRM5, TIMP4, MINDY1, LEMD3, GJA4, ANGPTL3, GGT1, SLC5A12, SLC6A19, RNF17, ITIH3, SLC6A18, MELTF, TARBP2,
COMMD8, ANKS1B, NUDT5, FUOM, VWF, LYPD8, LIN52, RPP25, DRAM1, ZIK1, FAM117A, SLC25A31, CLTRN, MXRA8, UCK2, GPR137B, ASB17, BNIPL, LIN7B, CRYGN, LRRC8A, ADAT1, PRAP1, STXBP1, FARP2,
ZFP64, TLE6, C2, PNMA5, NECTIN1, NAALAD2, HESX1, NFRKB, C8A, UBA1, UBE2B, MRGPRF, SEC16B, PNPLA8, NUP210L, TMEM205, TMEM8B, GARIN3, PAX9, PROC, DUSP19, CIMAP1B, NME6, TMEM54, ABHD6,
CHST13, H4C12, NDUFS2, FKBP6, UNC5CL, SPINK8, SLC22A2, TM4SF5, ALB, PHC3

Gene set: Hypb_Deficiency_GDS3641_523_mouse_Yolk sac from E10.5 embryos
Study: GDS3641
Link: http://www.ncbi.nlm.nih.gov/geo/query/acc.cgi?acc=GDS3641
